# Lead-Acetate

Organism: Homo sapiens
Source: Enrichr library LINCS L1000 Chem Pert Consensus Sigs
Set type: genes differentially expressed after treatment with a drug or compound
Resource: https://maayanlab.cloud/sigcom-lincs/#/Download

Up-regulated or higher (249):
ACKR3, ACP5, ACTA2, ADGRF5, ADK, AEBP1, AGTR1, ANOS1, ANXA3, APOLD1, AQP3, ARHGDIB, ARL6IP1, ASPM, ASPN, ASS1, ATAD2, ATP1B3, ATP8A1, AURKA, AURKB, BARD1, BGN, BIRC5, BMP4,
BORA, BSPRY, BUB1, CALB1, CBR3, CCN2, CCNA2, CCNB1, CCNB2, CD163, CD93, CDA, CDCA4, CDH1, CDH5, CDK1, CDKN3, CEACAM5, CEACAM6, CENPF, CEP55, CHN2, CKAP2, CKS2, CLDN16,
CLDN8, CLIC5, CLTB, COL10A1, COL11A1, COMP, COX17, CST6, CTSK, CXADR, CXCL14, CYP1A1, DAAM1, DACH1, DBI, DLGAP5, DNASE1L3, DPEP1, E2F2, EBP, EFNB2, EGR1, EIF1AY, ELN, ELOVL6,
EMP1, EMP2, ENG, EPB41L4B, EPCAM, ERG, ESRP1, F3, FABP1, FABP4, FABP7, FAM107A, FCGR3B, FDPS, FGFR2, FKBP5, FOSB, FOXM1, FRZB, FXYD5, GAL, GALNT3, GFOD1, GGCT, GHR,
GINS2, GNA15, GNAS, GOLPH3, GPRC5A, GPSM2, GPX2, GUCY1A1, HJURP, HMGB1, HMGCS1, HMMR, HNRNPL, HOPX, ICA1, ICAM2, IKZF1, INHBB, INPP4B, ITGAE, ITGB4, ITPKB, KDM5D, KIAA0040, KIF11,
KIF14, KIF15, KIF20A, KIF23, KIF4A, KLK10, KLK5, KLK6, KLK7, KPNA2, KRT17, KRT20, LAMA3, LIMCH1, LIPG, LMO3, LPCAT1, LPL, LRRC15, LRRC32, LSM5, LYPLA1, MAB21L2, MALL, MAP7,
MARCO, MBD2, MCOLN1, MELK, MFNG, MGP, MKI67, MRPS16, MRPS30, MTUS1, MYO1B, MYO1D, NCAPH, NDC80, NEBL, NEK2, NFATC3, NOS3, NOX1, NUAK1, NUSAP1, OLFML2A, OLFML2B, OSBPL10, PAK6,
PBK, PCP4, PDK3, PIP, PLA2G2A, PLK1, PLVAP, PNOC, PODXL, PPL, PRC1, PRKCH, PROM1, PRPF4, PRSS23, PRSS3, PSRC1, PTGS2, PTTG1, RAB15, RAB25, RAPGEF5, RASIP1, REEP5, RGCC,
RHOBTB3, RNASE1, ROCK2, RPS4Y1, S100A2, S100P, SC5D, SCD, SEC14L1, SELP, SERPINB5, SLC12A2, SLC1A3, SLC39A4, SLC39A8, SLIT3, SORL1, SPAG5, SPATS2L, SPINK1, SPINK2, SPOCK2, SPRY1, SQLE, ST3GAL5,
SUV39H1, TACC3, TACSTD2, TAGLN, TBX2, TDO2, TGFBI, TIE1, TIMP3, TOP2A, TPD52, TPM4, TPX2, TRIM29, TRIP13, TSPAN13, UBE2C, UCHL3, VSIG4, VWF, WWC3, YKT6, ZBED2, ZDHHC6

Down-regulated or lower (246):
FOXL2, PRKD1, BHLHE41, COL6A1, GPX1, FGG, CREB5, APOBEC3G, IFI16, SLC3A1, FAS, PRKCA, EAPP, IL1R1, EFHC1, AKR1C3, ALDH1A1, GULP1, SOD2, TCN1, CPM, GABBR1, WNT5A, KRT18, PHB2,
GNG11, KLHL21, CDH2, DENND4A, PTN, SPATA20, PDZK1IP1, TNFSF10, SCGB1D2, FGFR1, COL21A1, DZIP1, AKR1C1, CXCL11, RAB3B, MEST, SLC16A4, PKD2, ASRGL1, DEPTOR, CFI, ELP1, FLRT3, CXCL2, SIRT3,
EEF1A2, SESN1, PEG10, TCEA2, PPP2R3A, DCBLD2, TMX4, HS3ST3A1, SERPINA1, PPFIBP1, DIRAS3, OSMR, PEG3, NRP1, KRT15, GSDME, DRC9, IRF9, MYRF, PLAAT4, GNAI1, PLD3, CFD, ECI2, NINL,
AZU1, FHOD3, GMPR, TNFRSF21, ZSCAN18, SERPINE2, TST, TBX3, C1RL, TNFRSF11B, TXNL4B, DPP4, GREB1, SYNGR3, FBN2, CHGB, TFPI2, GLIPR1, SPARC, GOLT1B, LRRC17, WT1, FHL1, DLD, CD74,
PON2, CETN2, GOLGA8A, THBS4, WWTR1, DNALI1, TFPI, APOBEC3C, HERC6, SEZ6L2, MSMB, MS4A3, LYN, IRF8, IGFBP6, SGK1, SULT1C2, CST3, SEMA3C, LY6E, PDGFC, FADS3, SLC25A37, SFRP1, SUCLG2,
MAGEH1, HOXB2, YME1L1, SSPN, PDZK1, WFDC2, DOCK10, BEX1, KCNJ16, NEFH, SOAT1, LAPTM4B, EMX2, DEFB1, PEX11A, BCL2A1, NR3C1, NME3, LGALS3BP, TIMP1, CSTA, DPYSL3, COL4A5, MMP1, ACADVL,
VNN1, MAGEA6, GSTA1, TLE4, CKAP4, MYL6B, ANPEP, SRGN, HOXC6, DENND5A, MAGED1, ERLIN2, TPD52L1, IGFBP3, NID1, MDK, BTG1, VAMP1, BICC1, GBE1, DLK1, LGR4, TNNT1, CCNA1, MSRB2,
LAMB1, DNAJB9, MAMLD1, ARMCX1, GNS, C3, PRKAR2B, GABRP, BET1, ALDH3A1, IFI44L, SLC22A4, TRIM22, HGD, RUFY3, SLC6A8, SPART, PSAP, PNMA8A, EPS8, GRB14, SCGB2A1, CDC42EP4, VCAN, MUC5B,
ID4, SVIL, ZNF512B, DSE, LTBP3, CLDN10, ELANE, TUBA1A, AMIGO2, DIXDC1, ZEB1, ARMCX2, ACSM3, CLU, SALL1, TRPC1, LARP6, STAR, MAGEA3, CITED2, RRAS2, TRIB2, PPP1R13B, AKR1C2, AKAP7,
BEX3, LDOC1, P3H2, CADM1, MATN2, ADGRL2, IL1B, PRTN3, PRAME, RNASET2, ADAT1, TTN, ADH5, NUPR1, ANXA1, CKB, ZFPM2, TFF1, FGF2, OGN, TLR4
